Gene set: Isoeugenol
Species: Homo sapiens
Database: Enrichr library LINCS L1000 Chem Pert Consensus Sigs
Set type: genes differentially expressed after treatment with a drug or compound
Resource: https://maayanlab.cloud/sigcom-lincs/#/Download

Up-regulated or higher (243):
ABAT, ABCA5, ABCC4, ACSM3, ACTA1, ADD3, AKR1C1, AKR1C2, ALDH3A1, ANGPT1, ANXA6, APBB2, APOD, ASPN, ATP2A1, ATP2A2, ATP6V1D, AUTS2, BAX, BCAM, BCAT2, BEX3, BIN1, BOP1, BPHL,
BST2, C1R, C3, CCDC69, CCDC86, CCN3, CCN5, CCN6, CD74, CD9, CDC20, CDKN1C, CELSR1, CHD7, CKM, CLGN, COL16A1, COL4A3, COL4A5, COLEC12, CPM, CPSF1, CSRP3, CST1, CTSK,
CTSV, CXCL1, CXCL14, CYC1, CYCS, DHRS2, DLK1, E2F5, EFHC1, ELN, ENO3, EXT1, FABP4, FABP5, FASN, FBN1, FBXW12, FGFBP1, FHOD3, FSCN1, GAS2, GMPR, GPSM2, GREB1, GSTT1,
GSTZ1, HAUS2, HIRA, HMG20B, HMGN5, HNRNPA0, HSPA8, ID1, IFI6, IGF1, IGFBP4, IGLL1, IKBKE, IL1R1, INTS8, ISLR, ISYNA1, ITPR3, IVL, KAT2B, KLHL41, KLK10, KLK11, KLK2, KRT13,
KRT14, KRT16, KRT23, LAPTM4B, LEF1, LGR5, LITAF, LMNB2, LPAR1, LRIG1, LY6E, MAF, MAGED1, MAP4K4, MAP7, MATN2, MB, MBOAT2, MFAP2, MFAP4, MLH3, MMD, MMP10, MMP11, MMP3,
MN1, MRPS28, MSMB, MTERF3, MUC16, MYBL1, MYBPC1, MYBPC2, MYL1, NAV3, NBPF10, NEFH, NELL2, NID2, NLRP2, NOTCH2NLA, NPEPL1, NPIPB3, NPTX2, NR2F1, NUP85, NVL, NXN, OGN, OSR2,
PAK1IP1, PBX3, PDGFD, PDGFRA, PDGFRL, PDZRN3, PEG10, PERP, PFKM, PHACTR2, PI3, PIK3CA, PIM1, PLA2G2A, PLAGL1, PLTP, PMM2, PNMA8A, PPL, PRPF19, PTP4A3, PUF60, PXDN, RARRES2, RBM38,
RBP1, RCAN2, RCBTB1, ROBO1, RTN2, SCGB2A1, SCRIB, SCUBE2, SELENOP, SEMA3C, SERPINB5, SERPINE2, SFRP4, SGCE, SLC12A2, SLC19A2, SLIT2, SLN, SMC1A, SMYD3, SNAI2, SNTB1, SOD2, SOD3, SPAG1,
SPON1, SRM, STAP1, STEAP1, STIP1, SUPV3L1, TAX1BP3, TBC1D8, TBX3, TCEAL9, TERF1, TFF3, TGFBR2, TGFBR3, THBS1, THBS4, TIA1, TIMM17B, TIPARP, TMT1A, TNIP1, TNNC1, TNNC2, TNNI1, TNNI2,
TOX3, TP63, TPCN1, TRAF5, TTN, TUBB2A, TUBB2B, UBA1, UCKL1, VPS13B, WIPF1, WNT5A, ZBTB20, ZEB1, ZIC1, ZMIZ1, ZNF185, ZSCAN18

Down-regulated or lower (243):
ACTN1, ACTR2, ADAP1, ADGRG6, AIF1, AK4, ALDH1A1, ALDH8A1, ALOX5AP, ANP32B, ANXA1, AOC1, AP1G1, AQP1, AQP4, AQP9, ARPP19, ASNS, AZU1, BCL2A1, BEX1, BPI, C1QA, C1QB, C3AR1,
CA12, CAMP, CAPG, CCDC6, CCL18, CCNB1IP1, CCR1, CD14, CD2, CD4, CD93, CDH2, CDK6, CDR2, CEACAM1, CEACAM6, CEACAM8, CKS2, CMPK1, CNIH1, COL3A1, COL5A2, COPS2, CPD, CPS1,
CPVL, CSRP1, CSTA, CTSE, CTSG, CTSH, CTSZ, CX3CL1, CXCL10, CXCL9, CYB5A, CYBA, CYBB, DCK, DDIT4, DDX3Y, DEFA4, DKK1, DRAM1, DSTN, EDF1, EIF1, EIF1AY, EIF4B, EIF5,
ELANE, EMX2, ERLIN1, ETV5, FBP1, FBXW7, FCER1G, FCN1, FGR, FPR1, FYB1, GALNT12, GALNT6, GATM, GBP1, GIMAP5, GLUL, GNAQ, GNAS, GPI, GSTO1, HAPLN1, HBEGF, HLA-DQB1, HOMER1,
IER5, IL1RN, INHBA, INHBB, INSR, ITGAM, ITGB2, JCAD, KCNJ16, KCNS3, KCTD12, KDM5D, KRT19, KRT7, LAIR1, LASP1, LCP2, LGALS4, LMO2, LMO3, LRRN3, LSM5, LTA4H, LTF, LYST,
LYZ, LZTS3, MAN2A1, MAOB, MET, METTL5, MMP8, MNDA, MRPL33, MRPS16, MRPS30, MS4A3, MS4A4A, MS4A6A, MSRB1, MT1E, MT1F, MT1G, MT1H, MT1HL1, MT1X, MT2A, MTUS1, MYO1B, NETO2,
NINJ1, NME4, NRGN, NRN1, NSA2, NUPR1, ORM1, P2RY13, PADI2, PAK1, PDZK1IP1, PLK2, POLE3, PON3, POSTN, PPT1, PROM1, PTBP3, QDPR, RAB25, RCAN1, REG1A, RGS10, RGS4, RHOB,
RNASE2, RNASE3, RNF128, RNF7, RPL14, RPL36, RPL36AL, RPS17, RPS26, RPS27L, RPS4Y1, RSL24D1, RUFY3, S100A10, S100A14, S100A6, S100A8, S100A9, SAT1, SCARB2, SCD, SCG2, SCGB2A2, SEC11A, SELL,
SERPINA1, SERPINB2, SH3BP4, SH3YL1, SHOC2, SIRPA, SLAMF8, SLC1A3, SLC2A5, SLC30A1, SLC31A2, SLC6A14, SOX11, SPINT2, SPTLC1, SRC, SSR4, STK38L, STOM, STX1A, SURF1, TACSTD2, TAOK3, TCTA, TEK,
TENT5A, TEX10, TLK2, TLR4, TMED3, TMEM176A, TMEM176B, TNFSF10, TNFSF13, TOR1A, TPST2, TSPAN13, TXN, TYROBP, USP3, VAMP5, VNN1, VSIG4
